Organism: Homo sapiens
Source: Enrichr library LINCS L1000 Chem Pert
Set type: genes differentially expressed after treatment with a drug or compound
Resource: https://clue.io/

Up-regulated or higher (24):
- ARID5B (AT-rich interaction domain 5B)
- AMDHD2 (amidohydrolase domain containing 2)
- AGR2 (anterior gradient 2, protein disulphide isomerase family member)
- CES1 (carboxylesterase 1)
- KRT19 (keratin 19)
- MRTFB (myocardin related transcription factor B)
- SERPINA3 (serpin family A member 3)
- CEBPD (CCAAT enhancer binding protein delta)
- MYH11 (myosin heavy chain 11)
- IRS1 (insulin receptor substrate 1)
- IFI16 (interferon gamma inducible protein 16)
- KDM5D (lysine demethylase 5D)
- VAV3 (vav guanine nucleotide exchange factor 3)
- ENPP1 (ectonucleotide pyrophosphatase/phosphodiesterase 1)
- CDH11 (cadherin 11)
- MMP7 (matrix metallopeptidase 7)
- ERBB3 (erb-b2 receptor tyrosine kinase 3)
- POSTN (periostin)
- SERPINA5 (serpin family A member 5)
- USP7 (ubiquitin specific peptidase 7)
- RAMP1 (receptor activity modifying protein 1)
- DDX3Y (DEAD-box helicase 3 Y-linked)
- TGM2 (transglutaminase 2)
- RPS4Y1 (ribosomal protein S4 Y-linked 1)

Down-regulated or lower (27):
- ADM (adrenomedullin)
- AQP3 (aquaporin 3 (Gill blood group))
- ASNS (asparagine synthetase (glutamine-hydrolyzing))
- CLU (clusterin)
- CSF2RB (colony stimulating factor 2 receptor subunit beta)
- CST7 (cystatin F)
- DDIT4 (DNA damage inducible transcript 4)
- DNAJB1 (DnaJ heat shock protein family (Hsp40) member B1)
- EPHX1 (epoxide hydrolase 1)
- EREG (epiregulin)
- FCER1A (Fc epsilon receptor Ia)
- FOSL1 (FOS like 1, AP-1 transcription factor subunit)
- G0S2 (G0/G1 switch 2)
- HBEGF (heparin binding EGF like growth factor)
- IER3 (immediate early response 3)
- JMJD6 (jumonji domain containing 6, arginine demethylase and lysine hydroxylase)
- KLF5 (KLF transcription factor 5)
- KRT23 (keratin 23)
- MAFF (MAF bZIP transcription factor F)
- MAT2A (methionine adenosyltransferase 2A)
- PLEK (pleckstrin)
- PPBP (pro-platelet basic protein)
- RRM2 (ribonucleotide reductase regulatory subunit M2)
- SFN (stratifin)
- STUB1 (STIP1 homology and U-box containing protein 1)
- TNNC1 (troponin C1, slow skeletal and cardiac type)
- XIST (X inactive specific transcript)

Set: LJP006 BT20 3H-PI-103-3.33
